Organism: Homo sapiens
Source: Enrichr library LINCS L1000 Chem Pert
Set type: genes differentially expressed after treatment with a drug or compound
Resource: https://clue.io/

Up-regulated or higher (56):
- ABR (ABR activator of RhoGEF and GTPase)
- ADCYAP1 (adenylate cyclase activating polypeptide 1)
- ALDH9A1 (aldehyde dehydrogenase 9 family member A1)
- ALDOA (aldolase, fructose-bisphosphate A)
- ANAPC5 (anaphase promoting complex subunit 5)
- CCDC144A (coiled-coil domain containing 144A)
- CCNA2 (cyclin A2)
- CD8B (CD8 subunit beta)
- CEBPD (CCAAT enhancer binding protein delta)
- CENPN (centromere protein N)
- CFH (complement factor H)
- CGREF1 (cell growth regulator with EF-hand domain 1)
- CHN2 (chimerin 2)
- CHRDL1 (chordin like 1)
- CLEC1B (C-type lectin domain family 1 member B)
- COQ8A (coenzyme Q8A)
- CREM (cAMP responsive element modulator)
- CRYGA (crystallin gamma A)
- CRYGB (crystallin gamma B)
- DBNDD1 (dysbindin domain containing 1)
- DENR (density regulated re-initiation and release factor)
- DNAH3 (dynein axonemal heavy chain 3)
- DPM2 (dolichyl-phosphate mannosyltransferase subunit 2, regulatory)
- DST (dystonin)
- DUSP22 (dual specificity phosphatase 22)
- ECPAS (Ecm29 proteasome adaptor and scaffold)
- EHD3 (EH domain containing 3)
- EIF3A (eukaryotic translation initiation factor 3 subunit A)
- ELK1 (ETS transcription factor ELK1)
- EPS8 (EGFR pathway substrate 8, signaling adaptor)
- GATA3 (GATA binding protein 3)
- GNAI3 (G protein subunit alpha i3)
- GREM2 (gremlin 2, DAN family BMP antagonist)
- HES1 (hes family bHLH transcription factor 1)
- HESX1 (HESX homeobox 1)
- HSPH1 (heat shock protein family H (Hsp110) member 1)
- IFT74 (intraflagellar transport 74)
- IGHM (immunoglobulin heavy constant mu)
- ITGB3 (integrin subunit beta 3)
- ITIH3 (inter-alpha-trypsin inhibitor heavy chain 3)
- LILRB3 (leukocyte immunoglobulin like receptor B3)
- MELK (maternal embryonic leucine zipper kinase)
- MTF2 (metal response element binding transcription factor 2)
- NPBWR2 (neuropeptides B and W receptor 2)
- NR2F6 (nuclear receptor subfamily 2 group F member 6)
- PHGDH (phosphoglycerate dehydrogenase)
- PLS1 (plastin 1)
- PMP22 (peripheral myelin protein 22)
- PMPCA (peptidase, mitochondrial processing subunit alpha)
- PNLIPRP2 (pancreatic lipase related protein 2 (gene/pseudogene))
- PSMA7 (proteasome 20S subunit alpha 7)
- RARB (retinoic acid receptor beta)
- ST3GAL6 (ST3 beta-galactoside alpha-2,3-sialyltransferase 6)
- STIMATE (STIM activating enhancer)
- UBR5 (ubiquitin protein ligase E3 component n-recognin 5)
- WSB1 (WD repeat and SOCS box containing 1)

Down-regulated or lower (24):
- ABHD2 (abhydrolase domain containing 2, acylglycerol lipase)
- ATP6V1E1 (ATPase H+ transporting V1 subunit E1)
- AVEN (apoptosis and caspase activation inhibitor)
- BID (BH3 interacting domain death agonist)
- CCHCR1 (coiled-coil alpha-helical rod protein 1)
- DMAC2L (distal membrane arm assembly component 2 like)
- DNAH9 (dynein axonemal heavy chain 9)
- DRC4 (dynein regulatory complex subunit 4)
- DTNA (dystrobrevin alpha)
- DTX2 (deltex E3 ubiquitin ligase 2)
- DUSP4 (dual specificity phosphatase 4)
- EED (embryonic ectoderm development)
- GABRQ (gamma-aminobutyric acid type A receptor subunit theta)
- GM2A (ganglioside GM2 activator)
- HAVCR1 (hepatitis A virus cellular receptor 1)
- HLA-DMA (major histocompatibility complex, class II, DM alpha)
- JMJD6 (jumonji domain containing 6, arginine demethylase and lysine hydroxylase)
- LRRC15 (leucine rich repeat containing 15)
- NIPSNAP2 (nipsnap homolog 2)
- NUDT21 (nudix hydrolase 21)
- RAD9A (RAD9 checkpoint clamp component A)
- SPEN (spen family transcriptional repressor)
- TAF6 (TATA-box binding protein associated factor 6)
- ZWINT (ZW10 interacting kinetochore protein)

Gene set: CPC008 A375 6H-BRD-K59470558-10.0
